Organism: Homo sapiens
Source: Harmonizome dataset LINCS L1000 CMAP Signatures of Differentially Expressed Genes for Small Molecules
Set type: small molecule perturbation
Association: gene-small molecule associations by differential expression of gene following small molecule perturbation
Measurement: gene expression by L1000 assay

Increased expression (24):
- CXCL9 (C-X-C motif chemokine ligand 9)
- BANK1 (B cell scaffold protein with ankyrin repeats 1)
- ECI2 (enoyl-CoA delta isomerase 2)
- CXCL11 (C-X-C motif chemokine ligand 11)
- MARCKS (myristoylated alanine rich protein kinase C substrate)
- MAFB (MAF bZIP transcription factor B)
- ADAMTS1 (ADAM metallopeptidase with thrombospondin type 1 motif 1)
- DDX3Y (DEAD-box helicase 3 Y-linked)
- IGLJ3 (immunoglobulin lambda joining 3)
- GBP1 (guanylate binding protein 1)
- CXCL10 (C-X-C motif chemokine ligand 10)
- C3 (complement C3)
- BEX3 (brain expressed X-linked 3)
- ADAMDEC1 (ADAM like decysin 1)
- TBC1D4 (TBC1 domain family member 4)
- 1060P11.3
- CDH1 (cadherin 1)
- TRBC1 (T cell receptor beta constant 1)
- BASP1 (brain abundant membrane attached signal protein 1)
- CST3 (cystatin C)
- IGKV4-1 (immunoglobulin kappa variable 4-1)
- LMO2 (LIM domain only 2)
- GATA3 (GATA binding protein 3)
- CCL19 (C-C motif chemokine ligand 19)

Decreased expression (7):
- AUTS2 (activator of transcription and developmental regulator AUTS2)
- CADM1 (cell adhesion molecule 1)
- CHI3L1 (chitinase 3 like 1)
- CTSS (cathepsin S)
- EFEMP1 (EGF-like fibulin extracellular matrix protein 1)
- RBP1 (retinol binding protein 1)
- XIST (X inactive specific transcript)

Set: BRD-A09186529_ST024029_VCAP_24.0_h_10.0_um
